# methylprednisolone 6741 rat GSE490 sample 3666

Organism: Rattus norvegicus
Source: Enrichr library Drug Perturbations from GEO
Set type: genes differentially expressed after treatment with a drug or compound
Resource: http://www.ncbi.nlm.nih.gov/geo/

Up-regulated or higher (307):
Hes1, Helz, Ctsl, Cdo1, Cyp2a1, Sparc, Ssr3, Sult5a1, Ubc, Rab10, Sprr1a, Ybx3, Psme4, Crispld2, Mrpl45, Ucp2, Paics, RT1-CE16, Dlk1, Csnk1d, Flnc, Eif3d, Fth1, Ptpn1, Vegfa,
Smarcd2, Gmpr, Pcbp4, Hdlbp, Ndufb2, Prdm2, Ddx3x, C1qb, Olr1469, Aldh1a1, Got1, Spry1, RT1-A2, Cd36l1, Sult1a1, Xdh, Tef, Gipc1, Pgam1, Prdx3, Slc2a4, Tuba4a, Ndufb9, Tst, Lcn2,
Srsf11, Btg2, Ndufa8, mt-Co2, Tln1, Prkcg, Ndufs6, Cox5a, Vegfb, Eif4ebp1, Nupr1, Cstb, Itgb1, Igfbp6, Ywhab, Col1a1, Creg1, Vamp2, Nek7, Sdc4, Ube2j2, Tcp11l2, Ckmt2, Tmem255b, Atp2a2,
Ifitm10, Mstn, Atp5pf, Rpl17, Tom1l2, Ndufv2, Synj2, Mafk, Arhgap10, Slc25a17, Gnpat, Ptov1, Actn2, Napa, Ccng1, Zfp36, Actc1, Cycs, Bmal1, Slc3a2, Fmo1, Unc50, Bgn, Adissp, Aldh1a7,
Arrdc1, Stk10, Fabp4, Pxn, Ndufs7, Capg, Plau, Ctbp1, Fn1, Grb10, Serpina3n, Ndufs5, Lep, Cyp4b1, Tsc22d1, Mfge8, Angpt2, Hsp90aa1, Serpine1, Eif5b, Gas6, Trim63, Nr4a1, Lpl, S100a10,
Eef2k, Myf6, Tspo, Eif2b2, Cst3, H3f3b, C7h22orf23, Csrp2, Pla1a, Gsta1, Ppp2r5a, Hspa8, Ppp2ca, Sqstm1, Mgst2, Cebpb, Picalm, Amd1, Tpt1, Cyp27a1, Ndufb4, Col5a1, Ndufa9, Aqp1, Ifrd1,
Hras, Cebpd, Plekha1, Dusp1, Arf5, Chrng, Clu, Rraga, Ece1, Rps14, Ptgir, Kcnj12, Neb, Tns1, Bcl2l1, Rps12, Ldb3, Atp6v0c, Mybph, Fabp6, Slc20a2, Ankrd1, Ucp3, Acadm, Trim54,
Rpl36, Anapc16, Lum, Akap1, Ppard, Ldha, Igf2, Tnrc6b, Prdx6, Pkm, Csnk2b, Iqsec1, Colq, Hp, Muc17, Hspb1, Fcgrt, Cnbp, Oat, Rgcc, Ctsh, Hsp90b1, Acy1, Pecam1, Gpx3,
Rpl17-ps1, Mcrs1, Col1a2, Fhip2a, Arnt, Klf9, Pxmp2, Hnrnpk, Sh2b3, Dars1, Drd3, LOC257642, Mdh2, Glul, Taf6, Rab5b, Atp1b2, Selenop, Cxcr1, Pdha1, Map1lc3b, Rab11fip3, Dnajb5, Atp1a2, Rhoj,
Hk2, Slc28a2, Mybpc1, Arc, Rhob, Mt2, Arl4a, Lyz2, Btg1, Rheb, Lox, Tpsb2, Eif4g2, Rpl29, Pdk4, Pim3, Hyal2, Ctss, Dnaja2, Ahnak, Schip1, RT1-DOa, Eif4a2, Nnt, Hspa1a,
Csrp3, Txn2, Odc1, Spp1, Cd36, Ppp1cb, Flot1, Eif2b4, Sdcbp, Kdm3a, Eif4e, Ercc1, Cavin3, Il6r, Postn, Pdyn, Mt1a, Pros1, Tufm, Hibadh, Hikeshi, Usp19, Klhdc3, Alpl, Pygm,
Lgals3, Psma7, Slc25a5, Aldh6a1, Asph, Tnfrsf1a, Svil, Ctdsp1, Sgk1, Col3a1, Myh4, Ywhah, Capn2, Cav1, Errfi1, Klf4, Wipf3, Ube2g2, Tcap, Ndufv3, Grina, Pfkfb4, Gnai2, Col5a2, Atp5f1b,
Nfkbia, Mgp, Lamc1, Lyve1, Mapk14, Atp2a1, Rplp0

Down-regulated or lower (292):
Acaa2, Acsl1, Acta1, Acta2, Actb, Actg1, Ak1, Ak3, Akr1a1, Akr1b1, Aldoa, Ampd1, Anxa2, Anxa5, Ap2m1, Aprt, Arf1, Arpc5l, Asb2, Atp1b1, Atp1b3, Atp5f1a, Atp5f1c, Atp5f1d, Atp5f1e,
Atp5mc1, Atp5mc2, Atp5pb, Atp5pd, Atp5po, Bcat2, Bhlhe40, Bhlhe41, Bsg, Ca3, Cacna1s, Cacng1, Calm1, Calm2, Cap2, Capza2, Casq1, Ccnd2, Cd24, Cd48, Cd63, Cd74, Cd81, Cdc37, Chrna1,
Churc1, Cited2, Ckm, Clcn1, Col15a1, Cox4i1, Cox6a1, Cox6a2, Cox7b, Cox8b, Coxfa4, Cpa1, Cpe, Cpt1b, Cpt2, Crp, Cryab, Csrp1, Ctsd, Cxcl14, Cxxc5, Cyb5r1, Dact2, Dapk2, Dbp,
Dcn, Decr1, Des, Dnaja4, Dnm1, Dtd1, Dynll1, Edf1, Eef1g, Eef2, Egln3, Egr1, Emp1, Eno3, F2r, Fabp3, Fau, Fdft1, Ftl1, Fxyd1, G0s2, Gaa, Gm2a, Gnb2, Gpam,
Gpx1, Gpx4, Gstp1, H19, H2az1, HBA1, Hbb-b1, Hmgb1-ps33, Homer1, Hspb6, Idh2, Ifitm3, Il33, Irs1, Itm2b, Kars1, Kcnj8, Klhl41, Lamtor1, Ldhb, Lgals1, Hbbl1, LOC100361259, LOC100362049,
LOC100363434, Rpl19l4, RT1-CE15, LOC100366233, Micos13, LOC361942, LOC499355, H2az2, LOC687048, LOC688090, Rpl32l3, Loxl1, Mapk6, Marcks, Mdh1, Meox2, Mgll, Mgst3, Mllt3, Mmp14, Morf4l2, Mpc1, Mrpl23, mt-Co1, mt-Co3,
mt-Nd1, mt-Nd2, mt-Nd4, mt-Nd5, Myadm, Mybpc2, Myh1, Myh2, Myh6, Myl12a, Myl2, Myl4, Myl6b, Myoc, Myod1, Myog, Ndrg2, Ndufa3, Ndufb3, Ndufb8, Ndufc2, Ndufs4, Ndufs8, Nedd4, Neu2,
Nme2, Nol3, Nrarp, Nrp1, Nudt4, Oaz1, Orai1, P2ry2, Park7, Pde4b, Pdk2, Pdlim3, Pea15, Pebp1, Pf4, Pfkm, Pfn1, Pgm1, Phkg1, Pkia, PMF31, Pomp, Ppia, Ppif, Ppp1ca,
Prdx1, Prkar1a, Psmb5, Psmc2, Psmc5, Psmd13, Psmd2, Ptma, Ptp4a1, Ptpn3, RGD1562409, Rpl12l2, Rhoa, Rnpep, Rpl10, Rpl12, Rpl13a, Rpl18, Rpl18a, Rpl19, Rpl22, Rpl26, Rpl27, Rpl27a, Rpl28,
Rpl35, Rpl37, Rpl3l, Rpl5, Rpl7a, Rpl8, Rpl9, Rps10, Rps16, Rps17, Rps18, Rps19, Rps2, Rps21, Rps23, Rps25, Rps26, Rps27a, Rps27l, Rps3a, Rps4x, Rps7, Rps9, Rpsa, Rrad,
S100a4, Scarb1, Sdc2, Sdhaf2, Sec62, Selenow, Serpinb9, Serpine2, Sirt2, Slc16a1, Slc16a3, Slc25a3, Smpx, Snn, Snrpb, Snrpel1, Stat5b, Sub1, Tecr, Tfrc, Timm17a, Timm23, Tjp1, Tle1, Tmem59,
Tmsb10, Tmsb4x, Tnni1, Tomm20, Tp53, Tpm1, Tpm2, Tspan8, Tuba1a, Tuba1b, Tuba1c, Uaca, Uba52, Uqcr11, Uqcrc2, Vamp5, Vdac1, Ywhag

Study: GSE490
